Gene set: Phenylephrine (hydrochloride)_A549
Species: Homo sapiens
Database: Harmonizome dataset Tahoe Therapeutics Tahoe 100M Perturbation Atlas
Description: Phenylephrine (hydrochloride) perturbation in A549 cell line (Tahoe Therapeutics)
Set type: drug perturbation
Association: gene-drug perturbation associations by differential expression of gene following drug perturbation
Measurement: gene expression by RNA-seq

Increased expression (100):
- AKAP12 (A-kinase anchoring protein 12)
- PABPC1 (poly(A) binding protein cytoplasmic 1)
- TOP2A (DNA topoisomerase II alpha)
- UACA (uveal autoantigen with coiled-coil domains and ankyrin repeats)
- GOLGA4 (golgin A4)
- ITGA2 (integrin subunit alpha 2)
- STC1 (stanniocalcin 1)
- HSP90AB1 (heat shock protein 90 alpha family class B member 1)
- EIF1 (eukaryotic translation initiation factor 1)
- AXL (AXL receptor tyrosine kinase)
- VMP1 (vacuole membrane protein 1)
- MT1X (metallothionein 1X)
- NPM1 (nucleophosmin 1)
- SERPINE1 (serpin family E member 1)
- ERRFI1 (ERBB receptor feedback inhibitor 1)
- DSCAM (DS cell adhesion molecule)
- ITSN2 (intersectin 2)
- PPP1R15A (protein phosphatase 1 regulatory subunit 15A)
- SRP54 (signal recognition particle 54)
- SPAG9 (sperm associated antigen 9)
- GPRC5A (G protein-coupled receptor class C group 5 member A)
- RAB1A (RAB1A, member RAS oncogene family)
- ZCCHC7 (zinc finger CCHC-type containing 7)
- PGK1 (phosphoglycerate kinase 1)
- USP47 (ubiquitin specific peptidase 47)
- DENND4A (DENN domain containing 4A)
- P4HA1 (prolyl 4-hydroxylase subunit alpha 1)
- USP34 (ubiquitin specific peptidase 34)
- COPA (coat protein complex I subunit alpha)
- HIP1 (huntingtin interacting protein 1)
- RSL1D1 (ribosomal L1 domain containing 1)
- POTEF (POTE ankyrin domain family member F)
- ESYT2 (extended synaptotagmin 2)
- HSPD1 (heat shock protein family D (Hsp60) member 1)
- BNIP3L (BCL2 interacting protein 3 like)
- PLOD2 (procollagen-lysine,2-oxoglutarate 5-dioxygenase 2)
- KDM7A (lysine demethylase 7A)
- HERC4 (HECT and RLD domain containing E3 ubiquitin protein ligase 4)
- AKAP9 (A-kinase anchoring protein 9)
- VIM (vimentin)
- ACTR3 (actin related protein 3)
- SEC24A (SEC24 homolog A, COPII component)
- TGFBR1 (transforming growth factor beta receptor 1)
- KRT81 (keratin 81)
- FLNB (filamin B)
- EIF2AK3 (eukaryotic translation initiation factor 2 alpha kinase 3)
- NUCKS1 (nuclear casein kinase and cyclin dependent kinase substrate 1)
- NDRG1 (N-myc downstream regulated 1)
- PRRC2C (proline rich coiled-coil 2C)
- BACE2 (beta-secretase 2)
- DNAJC5 (DnaJ heat shock protein family (Hsp40) member C5)
- WASF2 (WASP family member 2)
- MCL1 (MCL1 apoptosis regulator, BCL2 family member)
- SEC31A (SEC31 homolog A, COPII component)
- P4HB (prolyl 4-hydroxylase subunit beta)
- SPTBN1 (spectrin beta, non-erythrocytic 1)
- MSN (moesin)
- ADAM17 (ADAM metallopeptidase domain 17)
- KTN1 (kinectin 1)
- NGLY1 (N-glycanase 1)
- B2M (beta-2-microglobulin)
- GOSR1 (golgi SNAP receptor complex member 1)
- UBR5 (ubiquitin protein ligase E3 component n-recognin 5)
- TPM4 (tropomyosin 4)
- RND3 (Rho family GTPase 3)
- DSTN (destrin, actin depolymerizing factor)
- ANP32B (acidic nuclear phosphoprotein 32 family member B)
- NUP58 (nucleoporin 58)
- ATP1B1 (ATPase Na+/K+ transporting subunit beta 1)
- TPR (translocated promoter region, nuclear basket protein)
- SFTPA2 (surfactant protein A2)
- BIRC6 (baculoviral IAP repeat containing 6)
- SET (SET nuclear proto-oncogene)
- TFPI (tissue factor pathway inhibitor)
- TAOK1 (TAO kinase 1)
- SAMD4A (sterile alpha motif domain containing 4A)
- AKT3 (AKT serine/threonine kinase 3)
- FA2H (fatty acid 2-hydroxylase)
- SUCO (SUN domain containing ossification factor)
- PAPOLA (poly(A) polymerase alpha)
- PNPT1 (polyribonucleotide nucleotidyltransferase 1)
- ANXA5 (annexin A5)
- BASP1 (brain abundant membrane attached signal protein 1)
- MON2 (MON2 regulator of endosome-to-Golgi trafficking)
- ADM (adrenomedullin)
- WASL (WASP like actin nucleation promoting factor)
- SOS1 (SOS Ras/Rac guanine nucleotide exchange factor 1)
- RB1CC1 (RB1 inducible coiled-coil 1)
- KDM2A (lysine demethylase 2A)
- SF3B1 (splicing factor 3b subunit 1)
- LTBP4 (latent transforming growth factor beta binding protein 4)
- RICTOR (RPTOR independent companion of MTOR complex 2)
- TPM3 (tropomyosin 3)
- UBC (ubiquitin C)
- CDCA2 (cell division cycle associated 2)
- SMC3 (structural maintenance of chromosomes 3)
- PFKP (phosphofructokinase, platelet)
- TNS1 (tensin 1)
- USP9X (ubiquitin specific peptidase 9 X-linked)
- SBF2 (SET binding factor 2)

Decreased expression (100):
PAPPA PDE10A KYNU TMSB10 RNF213 CYP24A1 IGF1R PDE4D GLIS3 ACTG1 FTH1 CMIP NAMPT NCOA7 RPLP1 IMMP2L ZBTB20 OSMR CSGALNACT1 EXT1 RRBP1 TNS3 EHBP1 GAPDH AUTS2
MAML3 NRP1 RPL23 FNDC3B RPL13A LOC112694756 RPS24 BICC1 LGR4 EEF2 PTPRM PLEC DOCK4 B4GALT5 TXNRD1 GRB10 AOPEP EGFR AGAP1 STAT1 IGFBP3 WWOX ETV6 ASPH PTBP3
RPL38 RPS16 PARP14 FLNA P3H2 RPL28 LAMA5 TGM2 GABRB3 EFNA5 KIAA1217 EXOC6B PLSCR1 TRAPPC9 DOCK5 SPIDR SEMA3C TBC1D5 THSD4 SRGAP1 DDX60L EVA1C OAS3 ZC3H12C ZFAND6
AKR1C2 DDX5 SEMA4B RPL26 GRAMD1B NFKB1 CUX1 STXBP5 RBBP6 RABGAP1L DYNC1H1 CD55 RSPO3 GPCPD1 MSI2 BABAM2 NRIP1 DPYD MYO10 LMNA RAB27B ANKRD28 UBE2D3 BMERB1 CACNA2D1
